Organism: Homo sapiens
Source: Harmonizome dataset NIBR DRUG-seq U2OS MoA Box Gene Expression Profiles
Set type: drug perturbation
Association: gene-drug perturbation associations by differential expression of gene following drug perturbation
Measurement: gene expression by RNA-seq

Increased expression (3):
FAU COLEC11 BEST4

Set: AE-07-IZ32_0.01uM
Dose=0.01uM, 7-[3,5-difluoro-4-(morpholin-4-ylmethyl)phenyl]-N-[6-[(3S,5R)-3,5-dimethylpiperazin-1-yl]pyridin-3-yl]pyrrolo[2,3-d]pyrimidin-2-amine targeting JAK2 (Novartis, 57820201)
Link: https://pubchem.ncbi.nlm.nih.gov/compound/57820201
